Balsalazide (sodium hydrate)_H4
Homo sapiens, Harmonizome dataset Tahoe Therapeutics Tahoe 100M Perturbation Atlas

Balsalazide (sodium hydrate) perturbation in H4 cell line (Tahoe Therapeutics)

Set type: drug perturbation
Association: gene-drug perturbation associations by differential expression of gene following drug perturbation
Measurement: gene expression by RNA-seq

Increased expression (100):
COL6A3 IGFBP3 FAM13A HELZ IGF2BP3 BACE2 P4HA1 VEGFA TRIO AKAP12 BHLHE40 ERRFI1 FNDC3B FAM219A HDAC9 MMP12 HERC3 NR3C1 FNIP1 EYA1 COPA SMAD3 RNMT UBA6 STC1
ZC3HAV1 DGKD ANO6 SRP54 GBE1 DCAF10 SNX13 ATP13A3 SLC2A3 MACF1 HIVEP2 SLC6A6 NGLY1 YEATS2 CD109 DTNA BNIP3L RELCH OSMR PRKRIP1 PLOD2 AHNAK OGA AFF4 MARCHF6
TENT5A MON2 PIK3C3 POM121C LOX EEF1A1 PHC3 NPC1 TPM3 MDM2 JARID2 RPL3 FTH1 RIC1 USP37 AGPAT5 FHIP1A NAMPT BRWD3 HILPDA MYO1B RBPJ PTPRM ZC3H11A C1D
POM121 TMEM39A DNMBP ETS1 HSPA9 LCORL WWTR1 GPBP1L1 PALM2AKAP2 ZNF841 SUCO CADM1 KMT2C MEF2A PYGL CDK19 HSPA8 SMG1 LAMC1 UTY DDIT4 PACSIN2 CRYBG3 FOSL1 MARCHF7

Decreased expression (100):
- GAPDH (glyceraldehyde-3-phosphate dehydrogenase)
- VIM (vimentin)
- TMSB10 (thymosin beta 10)
- MT2A (metallothionein 2A)
- PTMA (prothymosin alpha)
- FTL (ferritin light chain)
- HLA-B (major histocompatibility complex, class I, B)
- TPT1 (tumor protein, translationally-controlled 1)
- RPL35A (ribosomal protein L35a)
- NALF1 (NALCN channel auxiliary factor 1)
- B2M (beta-2-microglobulin)
- PDE4D (phosphodiesterase 4D)
- RPS13 (ribosomal protein S13)
- TPM4 (tropomyosin 4)
- RPS8 (ribosomal protein S8)
- RPLP1 (ribosomal protein lateral stalk subunit P1)
- RPS6 (ribosomal protein S6)
- RPL31 (ribosomal protein L31)
- VCL (vinculin)
- RPL37A (ribosomal protein L37a)
- RABGEF1 (RAB guanine nucleotide exchange factor 1)
- HSP90AA1 (heat shock protein 90 alpha family class A member 1)
- RPLP2 (ribosomal protein lateral stalk subunit P2)
- RPL28 (ribosomal protein L28)
- RPL9 (ribosomal protein L9)
- TIMP1 (TIMP metallopeptidase inhibitor 1)
- ACTG1 (actin gamma 1)
- ENO1 (enolase 1)
- RPS23 (ribosomal protein S23)
- ENO2 (enolase 2)
- RPL23 (ribosomal protein L23)
- IQCJ-SCHIP1 (IQCJ-SCHIP1 readthrough)
- EIF1 (eukaryotic translation initiation factor 1)
- RPS24 (ribosomal protein S24)
- ANKRD11 (ankyrin repeat domain 11)
- WSB1 (WD repeat and SOCS box containing 1)
- PSD3 (pleckstrin and Sec7 domain containing 3)
- RPS25 (ribosomal protein S25)
- RPL7A (ribosomal protein L7a)
- RPL34 (ribosomal protein L34)
- SEC61G (SEC61 translocon subunit gamma)
- CAVIN1 (caveolae associated protein 1)
- HNRNPA2B1 (heterogeneous nuclear ribonucleoprotein A2/B1)
- CALM2 (calmodulin 2)
- HSP90B1 (heat shock protein 90 beta family member 1)
- HSPA5 (heat shock protein family A (Hsp70) member 5)
- CALM1 (calmodulin 1)
- NLGN1 (neuroligin 1)
- RPS27A (ribosomal protein S27a)
- PGK1 (phosphoglycerate kinase 1)
- RPL38 (ribosomal protein L38)
- IGF2 (insulin like growth factor 2)
- RPL27A (ribosomal protein L27a)
- FBXO11 (F-box protein 11)
- AGAP1 (ArfGAP with GTPase domain, ankyrin repeat and PH domain 1)
- PSMA7 (proteasome 20S subunit alpha 7)
- RPL11 (ribosomal protein L11)
- TGFBI (transforming growth factor beta induced)
- PLAUR (plasminogen activator, urokinase receptor)
- HLA-C (major histocompatibility complex, class I, C)
- RAB1A (RAB1A, member RAS oncogene family)
- EGR1 (early growth response 1)
- RPS16 (ribosomal protein S16)
- S100A10 (S100 calcium binding protein A10)
- DGKI (diacylglycerol kinase iota)
- TAX1BP1 (Tax1 binding protein 1)
- S100A6 (S100 calcium binding protein A6)
- CHCHD2 (coiled-coil-helix-coiled-coil-helix domain containing 2)
- RPS29 (ribosomal protein S29)
- KPNB1 (karyopherin subunit beta 1)
- NAP1L1 (nucleosome assembly protein 1 like 1)
- RAN (RAN, member RAS oncogene family)
- GNB1 (G protein subunit beta 1)
- ATXN1 (ataxin 1)
- RPL36 (ribosomal protein L36)
- RPS11 (ribosomal protein S11)
- HNRNPH1 (heterogeneous nuclear ribonucleoprotein H1)
- RACK1 (receptor for activated C kinase 1)
- CYP1B1 (cytochrome P450 family 1 subfamily B member 1)
- H3-3B (H3.3 histone B)
- EIF5B (eukaryotic translation initiation factor 5B)
- RPS5 (ribosomal protein S5)
- RPS12 (ribosomal protein S12)
- EXT1 (exostosin glycosyltransferase 1)
- SLC25A36 (solute carrier family 25 member 36)
- ZBTB20 (zinc finger and BTB domain containing 20)
- LAMB3 (laminin subunit beta 3)
- TOP2A (DNA topoisomerase II alpha)
- PRSS23 (serine protease 23)
- FAM162A (family with sequence similarity 162 member A)
- SERPINE1 (serpin family E member 1)
- SERPINE2 (serpin family E member 2)
- ZSWIM6 (zinc finger SWIM-type containing 6)
- YWHAB (tyrosine 3-monooxygenase/tryptophan 5-monooxygenase activation protein beta)
- SEMA3A (semaphorin 3A)
- CKAP4 (cytoskeleton associated protein 4)
- AHCYL1 (adenosylhomocysteinase like 1)
- RPL37 (ribosomal protein L37)
- HLA-A (major histocompatibility complex, class I, A)
- PPIB (peptidylprolyl isomerase B)
